MGS1048 Murine C2C12 myotube 3d diff v 0d diff GSE51883
Mus musculus, Enrichr library SysMyo Muscle Gene Sets

Study: GSE51883
Set type: genes differentially expressed in disease samples or models against controls
Resource: http://sys-myo.rhcloud.com/

Down-regulated or lower (141):
- 4930579G24Rik (RIKEN cDNA 4930579G24 gene)
- Aaas (achalasia, adrenocortical insufficiency, alacrimia)
- Abcc4 (ATP-binding cassette, sub-family C member 4)
- Akap12 (A kinase anchor protein 12)
- Alcam (activated leukocyte cell adhesion molecule)
- Anln (anillin, actin binding protein)
- Aqp1 (aquaporin 1)
- Areg (amphiregulin)
- Arhgap11a (Rho GTPase activating protein 11A)
- Arl4c (ADP-ribosylation factor-like 4C)
- Arl6ip1 (ADP-ribosylation factor-like 6 interacting protein 1)
- Arpin (actin-related protein 2/3 complex inhibitor)
- Asf1b (anti-silencing function 1B histone chaperone)
- Atad2 (ATPase family, AAA domain containing 2)
- Aurka (aurora kinase A)
- Aurkb (aurora kinase B)
- Birc5 (baculoviral IAP repeat-containing 5)
- Bub1 (BUB1, mitotic checkpoint serine/threonine kinase)
- Ccna2 (cyclin A2)
- Ccnb1 (cyclin B1)
- Ccnd1 (cyclin D1)
- Ccne2 (cyclin E2)
- Cdc20 (cell division cycle 20)
- Cdc25c (cell division cycle 25C)
- Cdc6 (cell division cycle 6)
- Cdca3 (cell division cycle associated 3)
- Cdca5 (cell division cycle associated 5)
- Cdca8 (cell division cycle associated 8)
- Cdk1 (cyclin dependent kinase 1)
- Cenpa (centromere protein A)
- Cenpe (centromere protein E)
- Cenph (centromere protein H)
- Cenpi (centromere protein I)
- Cenpk (centromere protein K)
- Cenpn (centromere protein N)
- Cep55 (centrosomal protein 55)
- Cip2a (cell proliferation regulating inhibitor of protein phosphatase 2A)
- Ckap2l (cytoskeleton associated protein 2-like)
- Cks1b (CDC28 protein kinase 1b)
- Csrp2 (cysteine and glycine-rich protein 2)
- Depdc1b (DEP domain containing 1B)
- Dscc1 (DNA replication and sister chromatid cohesion 1)
- Dynap (dynactin associated protein)
- Ect2 (epithelial cell transforming 2)
- Ereg (epiregulin)
- Espl1 (extra spindle pole bodies 1, separase)
- Exosc8 (exosome component 8)
- Ezh2 (enhancer of zeste 2 polycomb repressive complex 2 subunit)
- Fam111a (family with sequence similarity 111, member A)
- Fancb (Fanconi anemia, complementation group B)
- Fbxo5 (F-box protein 5)
- Fen1 (flap structure specific endonuclease 1)
- Fosl1 (fos-like antigen 1)
- Gas2l3 (growth arrest-specific 2 like 3)
- Gins2 (GINS complex subunit 2)
- Gja1 (gap junction protein, alpha 1)
- Gmnn (geminin)
- Gpd2 (glycerol phosphate dehydrogenase 2, mitochondrial)
- Gzme (granzyme E)
- H2ax (H2A.X variant histone)
- Has2 (hyaluronan synthase 2)
- Hbegf (heparin-binding EGF-like growth factor)
- Hells (helicase, lymphoid specific)
- Hmga2 (high mobility group AT-hook 2)
- Hmmr (hyaluronan mediated motility receptor (RHAMM))
- Id1 (inhibitor of DNA binding 1, HLH protein)
- Id2 (inhibitor of DNA binding 2)
- Igfbp2 (insulin-like growth factor binding protein 2)
- Igsf5 (immunoglobulin superfamily, member 5)
- Incenp (inner centromere protein)
- Kif11 (kinesin family member 11)
- Kif18b (kinesin family member 18B)
- Kif20a (kinesin family member 20A)
- Kif20b (kinesin family member 20B)
- Kif22 (kinesin family member 22)
- Kif23 (kinesin family member 23)
- Kif4 (kinesin family member 4)
- Knl1 (kinetochore scaffold 1)
- Kntc1 (kinetochore associated 1)
- Lig1 (ligase I, DNA, ATP-dependent)
- Lmnb1 (lamin B1)
- Lrr1 (leucine rich repeat protein 1)
- Lyar (Ly1 antibody reactive clone)
- Mcm2 (minichromosome maintenance complex component 2)
- Mcm3 (minichromosome maintenance complex component 3)
- Mcm4 (minichromosome maintenance complex component 4)
- Mcm5 (minichromosome maintenance complex component 5)
- Mcm6 (minichromosome maintenance complex component 6)
- Mcm7 (minichromosome maintenance complex component 7)
- Mcpt8 (mast cell protease 8)
- Melk (maternal embryonic leucine zipper kinase)
- Mis18a (MIS18 kinetochore protein A)
- Msh6 (mutS homolog 6)
- Ncapg2 (non-SMC condensin II complex, subunit G2)
- Ndc80 (NDC80 kinetochore complex component)
- Nefl (neurofilament, light polypeptide)
- Nefm (neurofilament, medium polypeptide)
- Nuf2 (NUF2, NDC80 kinetochore complex component)
- Id3 (inhibitor of DNA binding 3)
- Parpbp (PARP1 binding protein)
- Pbk (PDZ binding kinase)
- Pcolce2 (procollagen C-endopeptidase enhancer 2)
- Pimreg (PICALM interacting mitotic regulator)
- Plaur (plasminogen activator, urokinase receptor)
- Plk4 (polo like kinase 4)
- Pole (polymerase (DNA directed), epsilon)
- Pole2 (polymerase (DNA directed), epsilon 2 (p59 subunit))
- Prc1 (protein regulator of cytokinesis 1)
- Prim1 (DNA primase, p49 subunit)
- Pttg1 (pituitary tumor-transforming gene 1)
- Racgap1 (Rac GTPase-activating protein 1)
- Ranbp1 (RAN binding protein 1)
- Rangap1 (RAN GTPase activating protein 1)
- Rbpms2 (RNA binding protein with multiple splicing 2)
- Rcc1 (regulator of chromosome condensation 1)
- Rfwd3 (ring finger and WD repeat domain 3)
- Rrm2 (ribonucleotide reductase M2)
- Serpinb2 (serine (or cysteine) peptidase inhibitor, clade B, member 2)
- Serpine1 (serine (or cysteine) peptidase inhibitor, clade E, member 1)
- Sgo2a (shugoshin 2A)
- Shcbp1 (Shc SH2-domain binding protein 1)
- Smc4 (structural maintenance of chromosomes 4)
- Spag5 (sperm associated antigen 5)
- Spdl1 (spindle apparatus coiled-coil protein 1)
- Sprr1a (small proline-rich protein 1A)
- Stil (Scl/Tal1 interrupting locus)
- Stmn2 (stathmin-like 2)
- Tagln2 (transgelin 2)
- Tes (testin LIM domain protein)
- Tex30 (testis expressed 30)
- Timp1 (tissue inhibitor of metalloproteinase 1)
- Tk1 (thymidine kinase 1)
- Tm4sf1 (transmembrane 4 superfamily member 1)
- Tnc (tenascin C)
- Top2a (topoisomerase (DNA) II alpha)
- Tpx2 (TPX2, microtubule-associated)
- Ttk (Ttk protein kinase)
- Uhrf1 (ubiquitin-like, containing PHD and RING finger domains, 1)
- Usp1 (ubiquitin specific peptidase 1)
- Rad51 (RAD51 recombinase)
- Zwilch (zwilch kinetochore protein)
